CRCGN017_MCF10A.TP53.M_24H:O03
Homo sapiens, Harmonizome dataset Carcinogenome Chemical Perturbation Carcinogenicity Signatures

UnTrt perturbation at 24 h in MCF10A.TP53.M (Carcinogenome)

Set type: small molecule perturbation
Association: gene-small molecule perturbation associations by differential expression of gene following small molecule perturbation
Measurement: gene expression by L1000 assay

Increased expression (53):
HYOU1, NFKBIE, CDKN1B, SLC35A3, TIMM22, AMDHD2, TGFB3, PHYHIP, FPR3, MYNN, PPP1R2C, HSF4, PDE7B, PGM5, SLC22A14, CCNJL, YTHDF1, PRLH, ACTR5, TGFBR2, CHST7, CAMK1, ZNF35, SHH, MAP2K5,
GABRR2, RSPH6A, ZNF253, IPO8, ABCG4, HPCA, TMEM242, MKNK1, HS6ST1, CCDC15, FAM110B, TEF, TREM2, HYDIN, PDCD1, AQP5, TJP3, DNAH7, GUCY1B1, ADGRG1, CCNK, DNAH3, KALRN, RBP4, GPR31,
SAMD4B, DGKQ, TAB1

Decreased expression (23):
- UFM1 (ubiquitin fold modifier 1)
- HSPA8 (heat shock protein family A (Hsp70) member 8)
- BASP1 (brain abundant membrane attached signal protein 1)
- PMM2 (phosphomannomutase 2)
- YME1L1 (YME1 like 1 ATPase)
- KRT14 (keratin 14)
- MACF1 (microtubule actin crosslinking factor 1)
- ELAC2 (elaC ribonuclease Z 2)
- TM9SF2 (transmembrane 9 superfamily member 2)
- TUBA4A (tubulin alpha 4a)
- NDUFS2 (NADH:ubiquinone oxidoreductase core subunit S2)
- AKAP11 (A-kinase anchoring protein 11)
- UQCR10 (ubiquinol-cytochrome c reductase, complex III subunit X)
- YY1AP1 (YY1 associated protein 1)
- PROSER1 (proline and serine rich 1)
- MRPS31 (mitochondrial ribosomal protein S31)
- NAT10 (N-acetyltransferase 10)
- SEC16A (SEC16 homolog A, endoplasmic reticulum export factor)
- FOSB (FosB proto-oncogene, AP-1 transcription factor subunit)
- MAGED1 (MAGE family member D1)
- CBR3 (carbonyl reductase 3)
- CD81 (CD81 molecule)
- RPL36AL (ribosomal protein L36a like)
